COG8
Homo sapiens, CM4AI KOLF21J CRISPRi Gene Perturbation Atlas, Harmonizome

Up-regulated genes (221):
KLK1, ERV3-1-ZNF117, KLHDC8A, RENBP, HAL, TEX261, ATOSA, TAGLN3, NR1D2, CFAP300, PTCHD4, DEPDC7, MEF2C, CYSRT1, NAIF1, PHKG1, SLC61A1, FAM43B, MAMSTR, IRAK1BP1, STMN1, LAMTOR4, AURKC, FOXI3, UTP3,
NPR3, LPAR6, IL11, SHISAL2A, CERCAM, RAB29, ARMC7, C9orf153, MBD6, CFAP100, IQSEC3, PLAAT5, DMRTA1, PRLR, AIFM3, TRAPPC5, ATP23, GOLGA6L9, GMPR, TTLL11, EFNA1, GSDMB, NUDT19, S1PR2, BTG4,
NPHP1, PLA2G7, KLHDC8B, DPEP3, DOC2A, PLAGL1, GPATCH3, PAGE2B, INSL6, MESP2, IZUMO4, ZNF688, PSMB10, FPGT, HEATR4, ZNF780A, IFIT5, ZNF763, TET2, SMIM41, IL17C, SIGLEC10, MTMR12, LIN7B, MYL9,
GRK7, ZNF799, GTF2IRD2B, MAN2A2, DRC1, PYROXD2, DLL1, THBS3, DPF3, RELN, ZNF563, AP5M1, PDCD11, PELO, TMEM213, SH3BP2, ZNF19, ZNF319, TXK, RNASEL, MUC22, FAM131B, MUC4, HGF, FSCN3,
DOCK8, FAM9B, ERAP1, PHF11, H3C4, MMRN2, RPS3, MSRB1, ZNF628, ELOVL2, LCA5, CXCL6, ACSS3, ESPL1, SPATA12, IL17RE, ITGA4, COL5A1, ZNF692, CDHR1, TTC39B, TARBP1, SLC66A1, C5orf63, CANT1,
GABRA4, DSCAM, CHRNB4, NANOS1, NAT9, DNAJB6, C5AR1, MZF1, IGSF23, ZNF157, IRF7, GARIN2, PTPN6, CIBAR2, PTCH2, BEST1, DUSP10, WFDC3, SIDT2, MC1R, ZNF350, ZBTB34, SLC4A3, RFPL3, NWD2,
MRPL53, OSCP1, ADM, SERTAD4, AIF1, KLHL27, TSLP, ALPK1, ENOX1, AHSG, PRCD, PLP2, ZNG1C, ZNF230, ZNF888, TRABD, RPL18A, FBXO6, NRSN2, GALR1, SLC31A2, RGPD4, AKT1S1, TBCCD1, MAGEA4,
DISP2, PKP3, DCDC2, CCDC194, C20orf202, RPL4, TSSC4, DNAH10, MORN3, AGBL2, FAAH, KCNG2, FES, ZNF841, LOC730098, CFAP57, ZNF813, ASPN, CD52, MXRA8, HNF1B, PROKR2, RNF212, DCTN3, EPHA3,
ZNF155, RHCE, L1CAM, C2CD4D, INHBC, FKBP7, QPRT, PLA2G12A, AP2S1, EFNA2, SNRPA1, SIX1, ADGRA2, MIXL1, KCNH2, DOK4, ST8SIA6, HLA-DRB1, NDUFS6, SGCZ, ZNF35
